Organism: Homo sapiens
Source: Enrichr library LINCS L1000 Chem Pert
Set type: genes differentially expressed after treatment with a drug or compound
Resource: https://clue.io/

Up-regulated or higher (123):
ACTG1, CYP1A2, CBLL1, NOX4, EI24, NEMP1, ID3, CHD8, ARHGAP33, MYCBP, UBQLN2, CRAT, PGRMC1, CLU, MAB21L1, ID4, NOTCH1, C1orf56, ARHGAP32, COLGALT2, PPFIBP2, ADCY9, OGT, ATP2B1, CARD8,
CASQ2, CCND2, CD84, CARMIL1, JUN, NOP14-AS1, MIA2, PPP2R2D, ACAA2, KAT8, ANGPT2, IGF2R, DLEC1, TMPRSS3, PRPF18, KIR3DL1, SEC63, PNP, RTN3, NTRK2, GRID2, ALDH3A2, DBP, IFT81, NRG1,
ETF1, DDX28, MAPKBP1, KIF22, MPP3, ERG, COPZ1, TM4SF1, PPP2R5D, AMDHD2, HNRNPA3, OLFML2B, ANKRD34C, ENSA, IGFALS, GABBR2, TDRD3, HUNK, KCND3, CEP68, CFH, ECHDC2, NR2E3, PTPN22, HBB,
HAVCR1, IFNW1, ADRB3, H2BC8, BIK, MAGOHB, GTF2H2B, ITCH, CAPN10, ATXN10, TAF1A, ABCC8, TBC1D1, ABCC5, CDC42EP4, IL22RA1, PTPRC, GFAP, CD44, KDM4C, EIF5A, ITSN1, PKP3, COL4A3, ASB4,
ADCYAP1, AQP7, BRD4, BCKDHB, NRP1, TAF4, CLOCK, PDE4A, CEP72, DDB2, ERAL1, RAD50, CLDN7, CNPPD1, CALU, CHP2, TP53AIP1, ADH5, LCN2, ITGB4, DTNA, AHCYL2, ESR1

Down-regulated or lower (135):
- CAPRIN1 (cell cycle associated protein 1)
- AKR1C1 (aldo-keto reductase family 1 member C1)
- KCNH1 (potassium voltage-gated channel subfamily H member 1)
- BSPRY (B-box and SPRY domain containing)
- DEPDC5 (DEP domain containing 5, GATOR1 subcomplex subunit)
- ZNF451 (zinc finger protein 451)
- HSPH1 (heat shock protein family H (Hsp110) member 1)
- CHD3 (chromodomain helicase DNA binding protein 3)
- KLF9 (KLF transcription factor 9)
- HDGFL3 (HDGF like 3)
- LIPA (lipase A, lysosomal acid type)
- ZNF586 (zinc finger protein 586)
- GDI2 (GDP dissociation inhibitor 2)
- CDH1 (cadherin 1)
- PRB1 (proline rich protein BstNI subfamily 1)
- GADD45A (growth arrest and DNA damage inducible alpha)
- CRY1 (cryptochrome circadian regulator 1)
- ANO2 (anoctamin 2)
- CLEC16A (C-type lectin domain containing 16A)
- B3GNT1
- MELK (maternal embryonic leucine zipper kinase)
- ELK4 (ETS transcription factor ELK4)
- HHEX (hematopoietically expressed homeobox)
- GFER (growth factor, augmenter of liver regeneration)
- SRPK3 (SRSF protein kinase 3)
- NT5DC2 (5'-nucleotidase domain containing 2)
- MAP3K4 (mitogen-activated protein kinase kinase kinase 4)
- METRN (meteorin, glial cell differentiation regulator)
- IPO13 (importin 13)
- SIKE1 (suppressor of IKBKE 1)
- CALM1 (calmodulin 1)
- CHIC2 (cysteine rich hydrophobic domain 2)
- DNAJA3 (DnaJ heat shock protein family (Hsp40) member A3)
- HOXD11 (homeobox D11)
- CROCC (ciliary rootlet coiled-coil, rootletin)
- CCT8 (chaperonin containing TCP1 subunit 8)
- CD86 (CD86 molecule)
- GNG11 (G protein subunit gamma 11)
- PLAAT1 (phospholipase A and acyltransferase 1)
- PSMD2 (proteasome 26S subunit ubiquitin receptor, non-ATPase 2)
- NUP93 (nucleoporin 93)
- AUH (AU RNA binding methylglutaconyl-CoA hydratase)
- NRAS (NRAS proto-oncogene, GTPase)
- SFN (stratifin)
- SLC30A10 (solute carrier family 30 member 10)
- PLSCR4 (phospholipid scramblase 4)
- IGHM (immunoglobulin heavy constant mu)
- DMAC2L (distal membrane arm assembly component 2 like)
- GGA1 (golgi associated, gamma adaptin ear containing, ARF binding protein 1)
- PSMC6 (proteasome 26S subunit, ATPase 6)
- BLOC1S1 (biogenesis of lysosomal organelles complex 1 subunit 1)
- C12orf43 (chromosome 12 open reading frame 43)
- PLOD2 (procollagen-lysine,2-oxoglutarate 5-dioxygenase 2)
- BLNK (B cell linker)
- PLP1 (proteolipid protein 1)
- ADAM11 (ADAM metallopeptidase domain 11)
- HNRNPDL (heterogeneous nuclear ribonucleoprotein D like)
- GOSR2 (golgi SNAP receptor complex member 2)
- EBP (EBP cholestenol delta-isomerase)
- SESN1 (sestrin 1)
- RNASEH2A (ribonuclease H2 subunit A)
- FDFT1 (farnesyl-diphosphate farnesyltransferase 1)
- HESX1 (HESX homeobox 1)
- RFPL2 (ret finger protein like 2)
- ICAM3 (intercellular adhesion molecule 3)
- GNPDA1 (glucosamine-6-phosphate deaminase 1)
- FUBP1 (far upstream element binding protein 1)
- HEMK1 (HemK methyltransferase 1, mitochondrial release factors N(5)-glutamine)
- PLS3 (plastin 3)
- CYP4A11 (cytochrome P450 family 4 subfamily A member 11)
- CENPM (centromere protein M)
- GPX7 (glutathione peroxidase 7)
- RAB3GAP1 (RAB3 GTPase activating protein catalytic subunit 1)
- HNRNPH2 (heterogeneous nuclear ribonucleoprotein H2)
- DNAH9 (dynein axonemal heavy chain 9)
- ATP2C1 (ATPase secretory pathway Ca2+ transporting 1)
- NOSIP (nitric oxide synthase interacting protein)
- JMJD6 (jumonji domain containing 6, arginine demethylase and lysine hydroxylase)
- PLXNA1 (plexin A1)
- HAND2 (heart and neural crest derivatives expressed 2)
- DHRS2 (dehydrogenase/reductase 2)
- BABAM2 (BRISC and BRCA1 A complex member 2)
- DNAJC4 (DnaJ heat shock protein family (Hsp40) member C4)
- ARHGAP25 (Rho GTPase activating protein 25)
- FPR3 (formyl peptide receptor 3)
- BAHD1 (bromo adjacent homology domain containing 1)
- GNA12 (G protein subunit alpha 12)
- TSPAN3 (tetraspanin 3)
- GRM1 (glutamate metabotropic receptor 1)
- PHGDH (phosphoglycerate dehydrogenase)
- C6orf62 (chromosome 6 open reading frame 62)
- NPEPL1 (aminopeptidase like 1)
- ATP6V1D (ATPase H+ transporting V1 subunit D)
- CLASP2 (cytoplasmic linker associated protein 2)
- SGCB (sarcoglycan beta)
- SSTR3 (somatostatin receptor 3)
- ERAP1 (endoplasmic reticulum aminopeptidase 1)
- ADGRB1 (adhesion G protein-coupled receptor B1)
- OXA1L (OXA1L mitochondrial inner membrane insertase)
- COPB2 (coat protein complex I subunit beta 2)
- SLC3A2 (solute carrier family 3 member 2)
- CD3G (CD3 gamma subunit of T-cell receptor complex)
- STAT5B (signal transducer and activator of transcription 5B)
- GAP43 (growth associated protein 43)
- SLC38A6 (solute carrier family 38 member 6)
- ILRUN (inflammation and lipid regulator with UBA-like and NBR1-like domains)
- AGK (acylglycerol kinase)
- KIF14 (kinesin family member 14)
- CTSH (cathepsin H)
- RAC2 (Rac family small GTPase 2)
- MYDGF (myeloid derived growth factor)
- CASP3 (caspase 3)
- TXNL4B (thioredoxin like 4B)
- LPGAT1 (lysophosphatidylglycerol acyltransferase 1)
- CELF2 (CUGBP Elav-like family member 2)
- ARIH2 (ariadne RBR E3 ubiquitin protein ligase 2)
- CAPNS1 (calpain small subunit 1)
- CTSD (cathepsin D)
- CPSF1 (cleavage and polyadenylation specific factor 1)
- EGFR (epidermal growth factor receptor)
- MYLK (myosin light chain kinase)
- EML3 (EMAP like 3)
- CMKLR1 (chemerin chemokine-like receptor 1)
- NNT (nicotinamide nucleotide transhydrogenase)
- HADHA (hydroxyacyl-CoA dehydrogenase trifunctional multienzyme complex subunit alpha)
- ACTL6B (actin like 6B)
- TRAPPC6A (trafficking protein particle complex subunit 6A)
- SLC29A1 (solute carrier family 29 member 1 (Augustine blood group))
- TSR3 (TSR3 ribosome maturation factor)
- CAPZB (capping actin protein of muscle Z-line subunit beta)
- RPL18 (ribosomal protein L18)
- HROB (homologous recombination factor with OB-fold)
- DYRK1B (dual specificity tyrosine phosphorylation regulated kinase 1B)
- GPR161 (G protein-coupled receptor 161)
- PCM1 (pericentriolar material 1)

Gene list: CPC004 MCF7 6H-dorsomorphin dihydrochloride-10.0
